SCNM1
Homo sapiens, Harmonizome dataset LINCS L1000 CMAP CRISPR Knockout Consensus Signatures

sodium channel modifier 1. SCNM1 is a zinc finger protein and putative splicing factor. In mice, Scnm1 modifies phenotypic expression of Scn8a (MIM 600702) mutations (Buchner et al., 2003 [PubMed 12920299]).[supplied by OMIM, Oct 2009] (NCBI Entrez Gene Database, 79005)

Link: https://ncbi.nlm.nih.gov/gene/79005
Set type: gene perturbation
Association: gene-gene associations by differential expression of gene A following perturbation of gene B
Measurement: gene expression by L1000 assay

Increased expression (250):
GAPDH, GNAS, IFITM3, NIBAN1, ARPP19, ASNS, KRT18, SERPINA1, MXRA7, TM9SF3, PDIA3, PTK2, CST3, GANAB, PRDX2, CADM1, FHL1, LTA4H, ACTB, PGD, SRPRA, NPY, LYZ, CSRP3, NKX3-1,
IGFBP2, MYBPC1, ENO2, RNF130, SST, LTF, DDOST, EIF2AK2, SIRT3, TPM2, SNRPB, IFITM1, INSIG1, IL13RA2, PSIP1, TIMP1, WFDC2, GZMB, SLC16A1, H1-0, GPI, AARS1, SNCA, DES, ARG2,
PLN, GLO1, CCNA2, NUSAP1, PHB2, ALOX5, RPL29, SIAH2, ERGIC3, IMPDH2, ACP3, DPYSL3, CD99, RPN2, FBXO11, OAZ1, C7, CD2, KRT13, GRIA2, GSTT1, TPI1, FOXF1, TUBB2A, IFITM2,
C1RL, PRKCA, SLC25A3, TNNC1, CASP8, RAD23B, MYH2, SPARC, SORD, SFTPA2, COQ2, MSMO1, ZDHHC6, MYL6B, EIF2S2, CCNG1, TMSB15A, HACD1, EIF5A, NRGN, DUT, CYFIP1, SRSF1, NRN1, ODC1,
PAK1, TCL1A, EPAS1, FUCA1, DKK3, FABP7, GDI2, EIF1AY, CA3, ACAT2, SCD, RBM38, LMO3, F5, DMD, PPP2R5C, BST2, MAP3K7CL, RNASEH2A, NHS, KRT19, TPX2, WARS1, MLF2, TMOD1,
MAGEA12, UNC119B, PGC, DHTKD1, IFI30, ASF1B, SERPING1, HYOU1, C1R, EIF2S3, PTTG1, CLEC7A, RPL35, FOXG1, CDCA4, FXYD6, DEPP1, CAPZB, DDR2, AURKB, TMEM255A, MEIS2, NIPSNAP1, HSPA8, FRY,
SMARCA1, PRKAG1, MYL2, KIF20A, NECAB3, DHCR7, OXSM, PCK2, S100A10, EIF4A1, STATH, GYS1, TM6SF1, FEZ1, DCPS, CARHSP1, CPD, CASP2, AMPH, GALNT12, ANG, CHI3L1, BUD23, DNTT, LRBA,
GLUL, GOT2, GSTO1, DMBT1, FZD5, RPS4Y1, CHKB, BANK1, RPS5, RBMX, MARS1, SLC25A15, GLRX5, USP7, CD52, TPM3, PCSK1, ANXA6, HAX1, SLC37A4, OAS2, IL2RB, B3GNT1, SFTPD, DAZAP2,
RAC1, TMED9, NCAPD3, AQP4, ACP6, IFT52, PGAM1, RPL14, MSLN, ODAM, TRMT5, CCR5, MYOT, PSRC1, PSAT1, MAT2B, VAMP5, CS, MPP1, GREB1, ATP5F1B, PCBP2, ADIPOR2, SLC1A4, MAPK1,
CNOT8, TMEM158, CETN2, IARS1, ATAD2, SEPTIN9, CAPNS1, CXCL10, ALDH5A1, PCLO, TMEM187, ZDHHC4, PRKCH, PFDN5, DIRAS3, GYG1, TBL1X, CTSE, HMBS, MOXD1, MEN1, ID1, SSR4, NCOA4, ATP5F1C

Decreased expression (247):
SCGB2A2, MGLL, SCGB1D2, APOD, S100A8, CTSD, HSPA1A, FABP4, DNMT3A, HTRA1, S100A9, CA12, IPO13, GLOD4, RND3, CEBPA, SCUBE2, SCGB2A1, MAP7, CXCL14, NVL, NID2, MARCKS, GADD45A, EFHD1,
NT5E, BTG1, MT1X, IGFBP4, PAPSS2, SNAI2, AREG, CRYAB, CCN2, TOX3, INHBB, ARHGAP29, KRT23, POSTN, SLC38A1, NRCAM, RRAGC, CST6, S100A7, XIC, CTSG, FSCN1, PELI1, ADIRF, PTK2B,
MYB, SERPINB2, HSPA2, HOXC6, ATG3, CD36, ADGRF5, FGB, KRT14, SWAP70, IER5, G0S2, DAAM1, SGCE, GALC, THBD, PROM1, PEG10, KLK5, SPON2, HTATIP2, DEGS1, PDGFRA, AKR1C3, SGK1,
LIMCH1, GAS1, PERP, KLF4, DUSP5, WSB1, CXCL8, AKR1C1, AHR, OPN3, SASH1, PLAU, TIMP3, PRSS23, BASP1, AKR1C2, GAL, PDGFRL, MID1, GAS6, TTC39A, LPAR1, RGCC, COL15A1, LY75,
ZNF423, TACSTD2, PLAAT3, TFPI2, MMP1, LORICRIN, RAB9A, GNG12, CEL, CCNH, TXLNA, ANGPTL2, GJA1, SRGN, CLEC3B, AMOTL2, UPP1, BAMBI, SPINK2, UGDH, CLCN7, PLK2, TSPO, INPP4B, PIP,
MTUS1, TRIM29, SOX4, CXCL5, BICC1, SFRP4, CLDN8, GREM1, CDH11, TNFRSF25, H1-2, BBOX1, NOTCH1, VAMP8, CTBP2, NCK2, CALB1, SCPEP1, KLK7, PMP22, RTN2, KLK6, HIP1R, THBS1, PLXDC1,
ABCG1, TSC22D2, CD248, LAMB1, DDX3X, FNDC3B, H2BC5, LCP1, BHLHE41, ASRGL1, LCN2, OSR2, RIN2, DPEP1, CILP, PALLD, MYCN, KIAA0930, MICAL1, MITF, CSRP2, IGF1R, LIMA1, ADD3, MT1F,
GBA1LP, DNAJC12, LXN, SLIRP, SLC39A8, F2RL1, H2BC12, ADIPOQ, PLIN1, DOCK9, MYO1B, SFRP1, ANKRD11, AMH, EAF2, CHD9, CYP26B1, DAB2, PTGER4, NAV2, AZGP1, COMP, PTEN, EMP1, PXDC1,
SPATA20, DDX21, GPX2, MIR22HG, OGFRL1, ECHDC3, TPP2, ESR1, CRK, STK10, HOMER3, IL1B, SIKE1, LRPAP1, CRABP2, MFHAS1, NPAS2, MINK1, CITED2, KLHL24, MMP3, GOLGA8H, STC2, CTSK, KRT15,
CALML3, DYNLL1, WASL, RTN4, DEPTOR, PBX3, ZNF195, AKAP9, MCM2, MYLIP, SOX10, GLS, TUFT1, ACTN4, MBL2, SMYD3, ENAH, TFAM, ASPA, CSPP1, PHIP, ZNF185
